Gene set: IQ 1_NCI-H460
Species: Homo sapiens
Database: Harmonizome dataset Tahoe Therapeutics Tahoe 100M Perturbation Atlas
Description: IQ 1 perturbation in NCI-H460 cell line (Tahoe Therapeutics)
Set type: drug perturbation
Association: gene-drug perturbation associations by differential expression of gene following drug perturbation
Measurement: gene expression by RNA-seq

Increased expression (100):
FN1, HSP90AA1, PSD3, EEF2, FTH1, MCL1, GAPDH, CYP1B1, PITPNC1, ASPH, GRAMD1B, SPTBN1, VIM, RPL7A, DOCK4, SH3KBP1, MAML3, RPL19, CXCL1, PTMA, RPL12, TMSB10, ACTG1, PRKN, HSPA8,
PDE10A, SOX4, CDH13, RPS6, CTSL, SRRM2, HSP90AB1, DYNC1H1, BASP1, RPS4X, PDLIM5, ATP2B1, SMOC1, NRCAM, RPS8, FMNL2, LDHA, TPM3, MT2A, CALM1, DNAJC5, PKM, RPS3, ADARB2, PCBP3,
RPS19, EPB41L3, RGS2, FLNB, RPL3, NR4A2, CDH11, NFE2L2, RPS17, RPL4, LAMC1, B2M, DUSP4, TMSB4X, RPH3AL, DST, EIF4A1, PRRC2C, CTIF, SMAD2, RPL26, RAB3B, NCOR2, CXCL8, HSP90B1,
IGFBP3, HNRNPA2B1, ENO1, KYNU, NPM1, TPT1, HLA-A, TNFAIP3, LRRFIP1, RPL9, INHBA, RPL23, EEF1G, HSPD1, RPL31, IGFBP6, DOCK5, FLNA, S100A10, RPS23, RPS12, CD55, LOC102724023, DDIT4, YBX3

Decreased expression (100):
HSPA5, PDE4D, MDM2, ZC3HAV1, PDE3A, SCD, ELL2, RBMS3, SMYD3, COL5A2, NALF1, SPAG9, ERO1A, KIAA0825, BCAS3, AKT3, TENT5A, OGA, CANX, PBX1, PUM2, GOLGA4, KDM3A, STARD4, SRPK2,
RBM39, HIF1A, SOD2, NEK7, PCDH15, TRA2A, NF1, BRWD3, SEMA3A, USP34, S100A6, IFIH1, SBF2, DHRSX, ZNF207, VCL, PMAIP1, USP3, MARCHF6, RAB1A, KMT2C, MON2, ZFAND3, RBPJ, EFNA5,
PDE1A, ARID4B, MAP3K2, SEC31A, AP3B1, PAPSS2, JMJD1C, MBD5, KDM6A, TAF1D, ATAD1, GNS, RPS6KC1, RAB3GAP1, MAP4, IARS1, DLGAP1, NAMPT, DGKD, AFF4, TAX1BP1, SENP6, SLC25A5, LATS2, SCN3A,
ARL6IP1, TM9SF3, PRKRIP1, WDR45B, FNDC3A, AGFG1, ANKIB1, TLK1, TFPI, SLC16A6, HBP1, PDE1C, WDR43, PIK3C2A, P3H2, ZFC3H1, TAS2R14, RPL34, QPCT, VEZT, NCOA7, TENM3, LPGAT1, LCORL, TCF12
